# CPC008 A375 6H-ncgc00165193-01-10.0

Organism: Homo sapiens
Source: Enrichr library LINCS L1000 Chem Pert
Set type: genes differentially expressed after treatment with a drug or compound
Resource: https://clue.io/

Up-regulated or higher (17):
- ABI2 (abl interactor 2)
- ZNF821 (zinc finger protein 821)
- ZNF91 (zinc finger protein 91)
- HAB1
- MTMR7 (myotubularin related protein 7)
- ARMC1 (armadillo repeat containing 1)
- ODR4 (odr-4 GPCR localization factor homolog)
- GRWD1 (glutamate rich WD repeat containing 1)
- C1orf116 (chromosome 1 open reading frame 116)
- ZNF83 (zinc finger protein 83)
- ZNF862 (zinc finger protein 862)
- UBR7 (ubiquitin protein ligase E3 component n-recognin 7)
- BTF3P11 (basic transcription factor 3 pseudogene 11)
- P4HA2 (prolyl 4-hydroxylase subunit alpha 2)
- INKA2 (inka box actin regulator 2)
- CCND2 (cyclin D2)
- SZRD1 (SUZ RNA binding domain containing 1)

Down-regulated or lower (16):
AKAP13, AKT1, ALDH4A1, BCR, BMP2K, CAPZA2, CDKN2D, DTNA, ECPAS, HAVCR1, KIAA0319L, LIMCH1, MAU2, NPY, NRIP3, YRDC
